Organism: Homo sapiens
Source: Enrichr library Old CMAP
Set type: genes differentially expressed after treatment with a drug or compound
Resource: http://www.broadinstitute.org/cmap/

Up-regulated or higher (100):
- RRP12 (ribosomal RNA processing 12 homolog)
- HOXB5 (homeobox B5)
- CHRNE (cholinergic receptor nicotinic epsilon subunit)
- WIZ (WIZ zinc finger)
- KLHDC3 (kelch domain containing 3)
- MYCBP (MYC binding protein)
- NPIPB15 (nuclear pore complex interacting protein family member B15)
- UAP1L1 (UDP-N-acetylglucosamine pyrophosphorylase 1 like 1)
- PEX11A (peroxisomal biogenesis factor 11 alpha)
- MBOAT7 (membrane bound acylglycerophosphatidylinositol O-acyltransferase MBOAT7)
- HLA-G (major histocompatibility complex, class I, G)
- LARP6 (La ribonucleoprotein 6, translational regulator)
- MT1H (metallothionein 1H)
- SNX19 (sorting nexin 19)
- PLEC (plectin)
- LOC100129656
- TYR (tyrosinase)
- ODAD2 (outer dynein arm docking complex subunit 2)
- ENTPD3 (ectonucleoside triphosphate diphosphohydrolase 3)
- WDR48 (WD repeat domain 48)
- CD44 (CD44 molecule (IN blood group))
- PRELP (proline and arginine rich end leucine rich repeat protein)
- MRC2 (mannose receptor C-type 2)
- GAB2 (GRB2 associated binding protein 2)
- TLR2 (toll like receptor 2)
- MT2A (metallothionein 2A)
- CPNE7 (copine 7)
- FCHO1 (FCH and mu domain containing endocytic adaptor 1)
- DAGLA (diacylglycerol lipase alpha)
- FZR1 (fizzy and cell division cycle 20 related 1)
- APOA1 (apolipoprotein A1)
- SYNDIG1 (synapse differentiation inducing 1)
- CLUHP3 (CLUH pseudogene 3)
- IRAK4 (interleukin 1 receptor associated kinase 4)
- MTARC1 (mitochondrial amidoxime reducing component 1)
- TRPM2 (transient receptor potential cation channel subfamily M member 2)
- ZNF280A (zinc finger protein 280A)
- CDKN2A (cyclin dependent kinase inhibitor 2A)
- SLC4A4 (solute carrier family 4 member 4)
- GIMAP5 (GTPase, IMAP family member 5)
- IL1B (interleukin 1 beta)
- HMOX1 (heme oxygenase 1)
- ARR3 (arrestin 3)
- MT1HL1 (metallothionein 1H like 1)
- CAMKMT (calmodulin-lysine N-methyltransferase)
- LRRC15 (leucine rich repeat containing 15)
- PI4K2A (phosphatidylinositol 4-kinase type 2 alpha)
- LLGL2 (LLGL scribble cell polarity complex component 2)
- GRIK5 (glutamate ionotropic receptor kainate type subunit 5)
- OR10J1 (olfactory receptor family 10 subfamily J member 1)
- RNF41 (ring finger protein 41)
- GABRB2 (gamma-aminobutyric acid type A receptor subunit beta2)
- RAB2A (RAB2A, member RAS oncogene family)
- LUZP4 (leucine zipper protein 4)
- SYNJ2 (synaptojanin 2)
- TNFRSF21 (TNF receptor superfamily member 21)
- HTR4 (5-hydroxytryptamine receptor 4)
- SMG5 (SMG5 nonsense mediated mRNA decay factor)
- IDH3G (isocitrate dehydrogenase (NAD(+)) 3 non-catalytic subunit gamma)
- PC (pyruvate carboxylase)
- KRT6B (keratin 6B)
- SLC4A2 (solute carrier family 4 member 2)
- PPP5C (protein phosphatase 5 catalytic subunit)
- FUT6 (fucosyltransferase 6)
- MT1F (metallothionein 1F)
- CCDC7 (coiled-coil domain containing 7)
- ZNF276 (zinc finger protein 276)
- MED16 (mediator complex subunit 16)
- UTY (ubiquitously transcribed tetratricopeptide repeat containing, Y-linked)
- SRRT (serrate, RNA effector molecule)
- MDM2 (MDM2 proto-oncogene)
- DRP2 (dystrophin related protein 2)
- GOSR2 (golgi SNAP receptor complex member 2)
- CADM3 (cell adhesion molecule 3)
- MOSPD2 (motile sperm domain containing 2)
- CIITA (class II major histocompatibility complex transactivator)
- CUL4B (cullin 4B)
- FGF6 (fibroblast growth factor 6)
- SEZ6L2 (seizure related 6 homolog like 2)
- FUT3 (fucosyltransferase 3 (Lewis blood group))
- HSD17B3 (hydroxysteroid 17-beta dehydrogenase 3)
- SH3BP2 (SH3 domain binding protein 2)
- FPR1 (formyl peptide receptor 1)
- FOSL2 (FOS like 2, AP-1 transcription factor subunit)
- CKB (creatine kinase B)
- B4GALT1 (beta-1,4-galactosyltransferase 1)
- SARM1 (sterile alpha and TIR motif containing 1)
- MT1X (metallothionein 1X)
- ITSN1 (intersectin 1)
- PPFIBP1 (PPFIB scaffold protein 1)
- PTOV1 (PTOV1 extended AT-hook containing adaptor protein)
- CLASP2 (cytoplasmic linker associated protein 2)
- RUBCNL (rubicon like autophagy enhancer)
- RHBDF2 (rhomboid 5 homolog 2)
- CLCN2 (chloride voltage-gated channel 2)
- WNT7A (Wnt family member 7A)
- SOX21 (SRY-box transcription factor 21)
- PDLIM7 (PDZ and LIM domain 7)
- ACTR3B (actin related protein 3B)
- WSB1 (WD repeat and SOCS box containing 1)

Down-regulated or lower (100):
ABHD17B, ACAD10, ADAM30, AIM2, ALLC, ASB6, B4GALT7, BDH2, BDKRB1, BNC2, CDKL3, CEND1, CORO1A, CORT, CRLF2, CSN2, CTNNBIP1, DAPP1, DGKD, DOK3, ECE2, EDA2R, ERO1A, EVPL, FAM114A2,
FBXL4, FGD6, GALT, GCM1, GMEB1, GOLM1, GP9, GPATCH1, GRIP2, H4C5, H4C7, HDAC7, HIRIP3, HPGDS, IL18BP, IL36RN, IL4R, IL7R, KCNF1, KIR2DS1, KLHL3, KLRK1, KRT85, LHX6, LINC01711,
LMTK1, LOC100289563, LOC171220, MAFG, MGC5566, MLN, MPPED1, MTERF4, MYOC, NUP42, OLFML2A, PAX1, PCDHB3, PHC1, PLA2G15, PLCD1, POLD4, POU5F1B, PPARG, PRDM16, PRODH, PTK7, PTPRN, RECQL4, RGP1,
RNF43, RPS4Y1, S100A1, SCGB1A1, SIGLEC5, SLC1A2, SLC25A28, SLC5A1, SLC6A3, SMO, SOAT1, TCEA2, TEDC2, TEX13B, TGM3, TMEM59L, TMEM8B, TOLLIP, VPS39, ZDHHC8BP, ZIC1, ZNF14, ZNF16, ZNF408, ZNF696

Gene set: copper sulfate-438
